Gene list: Idarubicin (hydrochloride)_Panc 03.27
Species: Homo sapiens
Database: Harmonizome dataset Tahoe Therapeutics Tahoe 100M Perturbation Atlas
Description: Idarubicin (hydrochloride) perturbation in Panc 03.27 cell line (Tahoe Therapeutics)
Set type: drug perturbation
Association: gene-drug perturbation associations by differential expression of gene following drug perturbation
Measurement: gene expression by RNA-seq

Increased expression (100):
RPS6, HSP90AB1, ZSWIM6, PABPC1, FTH1, RPS2, RIMKLB, BRD2, RPS12, POLR2A, PCBP2, APLP2, ABTB2, IFI27, BRD4, LOC102724023, NR3C1, ATF3, EEF1A1, PPP1R15A, CCNL1, PRPF40A, TPI1, JUN, HSPA8,
SIPA1L1, SMOC1, NFE2L1, TPM3, HIVEP2, KYNU, WNK1, YBX3, GPHN, HNRNPC, DNAJC5, AKAP12, ARL15, NPM1, TAX1BP1, ASF1B, NTN4, IL6, IL32, SIK3, LITAF, H2AC6, STEAP4, EEF2, DDX24,
BCAS3, HSP90AA1, CREBRF, FOSB, EEF1G, VMP1, SOX9, RSRC2, RPL21, CFB, RPL4, MB21D2, SLC49A4, HLA-A, SYAP1, CTNNB1, RBM39, HSD17B12, EPB41L2, TJP1, NSUN6, UNK, LSR, SRRM2, SMIM14,
RND3, KLHL29, PNN, KTN1, CLIP1, SLIT2, NOP56, SPTY2D1, LCN2, B4GALT1, NEDD9, RPS27, MAP1LC3B, RPL28, PTPRG, RPS18, TLN1, KLRD1, KRT17, RPL10A, RPS17, RPS7, DSPP, PAPOLA, KIF5B

Decreased expression (100):
- TMSB4X (thymosin beta 4 X-linked)
- EMP1 (epithelial membrane protein 1)
- KRT19 (keratin 19)
- TMSB10 (thymosin beta 10)
- ANXA2 (annexin A2)
- PTMA (prothymosin alpha)
- HMGA1 (high mobility group AT-hook 1)
- MAML2 (mastermind like transcriptional coactivator 2)
- ITGA2 (integrin subunit alpha 2)
- LAMA4 (laminin subunit alpha 4)
- TPT1 (tumor protein, translationally-controlled 1)
- FUT8 (fucosyltransferase 8)
- TPM4 (tropomyosin 4)
- F3 (coagulation factor III, tissue factor)
- ACTG1 (actin gamma 1)
- GAPDH (glyceraldehyde-3-phosphate dehydrogenase)
- LDHA (lactate dehydrogenase A)
- ITGB1 (integrin subunit beta 1)
- GPRC5A (G protein-coupled receptor class C group 5 member A)
- RPL35A (ribosomal protein L35a)
- CD44 (CD44 molecule (IN blood group))
- AHNAK (AHNAK nucleoprotein)
- KRT18 (keratin 18)
- NPEPPS (aminopeptidase puromycin sensitive)
- EPS8 (EGFR pathway substrate 8, signaling adaptor)
- NDRG1 (N-myc downstream regulated 1)
- MT2A (metallothionein 2A)
- MUC4 (mucin 4, cell surface associated)
- PGK1 (phosphoglycerate kinase 1)
- KRT7 (keratin 7)
- ERO1A (endoplasmic reticulum oxidoreductase 1 alpha)
- POTEF (POTE ankyrin domain family member F)
- ZBTB20 (zinc finger and BTB domain containing 20)
- CD2AP (CD2 associated protein)
- ACTN4 (actinin alpha 4)
- ERBIN (erbb2 interacting protein)
- SVIL (supervillin)
- DLG1 (discs large MAGUK scaffold protein 1)
- RUNX1 (RUNX family transcription factor 1)
- IGFBP3 (insulin like growth factor binding protein 3)
- SMURF2 (SMAD specific E3 ubiquitin protein ligase 2)
- LAMC2 (laminin subunit gamma 2)
- TMEM123 (transmembrane protein 123)
- DSG2 (desmoglein 2)
- SYNGAP1 (synaptic Ras GTPase activating protein 1)
- ITGA3 (integrin subunit alpha 3)
- FN1 (fibronectin 1)
- PARP14 (poly(ADP-ribose) polymerase family member 14)
- INPP4B (inositol polyphosphate-4-phosphatase type II B)
- NAV2 (neuron navigator 2)
- SERPINB1 (serpin family B member 1)
- INTS6 (integrator complex subunit 6)
- TRIO (trio Rho guanine nucleotide exchange factor)
- ASPH (aspartate beta-hydroxylase)
- FLNB (filamin B)
- YWHAZ (tyrosine 3-monooxygenase/tryptophan 5-monooxygenase activation protein zeta)
- RPLP1 (ribosomal protein lateral stalk subunit P1)
- RPS24 (ribosomal protein S24)
- AFDN (afadin, adherens junction formation factor)
- UBE2H (ubiquitin conjugating enzyme E2 H)
- CD47 (CD47 molecule)
- ARHGAP5 (Rho GTPase activating protein 5)
- MYO6 (myosin VI)
- S100A6 (S100 calcium binding protein A6)
- MACF1 (microtubule actin crosslinking factor 1)
- MBNL2 (muscleblind like splicing regulator 2)
- MYOF (myoferlin)
- LPP (LIM domain containing preferred translocation partner in lipoma)
- PLEKHA5 (pleckstrin homology domain containing A5)
- C6orf132 (chromosome 6 open reading frame 132)
- CASK (calcium/calmodulin dependent serine protein kinase)
- PDLIM5 (PDZ and LIM domain 5)
- KDM3A (lysine demethylase 3A)
- ARHGEF28 (Rho guanine nucleotide exchange factor 28)
- ITGBL1 (integrin subunit beta like 1)
- OSBPL3 (oxysterol binding protein like 3)
- LOC112694756 (uncharaterized LOC112694756)
- ARHGEF3 (Rho guanine nucleotide exchange factor 3)
- KRT8 (keratin 8)
- KPNB1 (karyopherin subunit beta 1)
- MEF2A (myocyte enhancer factor 2A)
- MBOAT2 (membrane bound glycerophospholipid O-acyltransferase 2)
- ANLN (anillin, actin binding protein)
- EGFR (epidermal growth factor receptor)
- CDCP1 (CUB domain containing protein 1)
- B4GALT5 (beta-1,4-galactosyltransferase 5)
- CAV1 (caveolin 1)
- SLC2A1 (solute carrier family 2 member 1)
- NRIP1 (nuclear receptor interacting protein 1)
- NT5C2 (5'-nucleotidase, cytosolic II)
- TM4SF1 (transmembrane 4 L six family member 1)
- BACE2 (beta-secretase 2)
- SULF2 (sulfatase 2)
- S100A9 (S100 calcium binding protein A9)
- BMAL2 (basic helix-loop-helix ARNT like 2)
- ARHGAP18 (Rho GTPase activating protein 18)
- S100A10 (S100 calcium binding protein A10)
- IGF2BP2 (insulin like growth factor 2 mRNA binding protein 2)
- RPL23 (ribosomal protein L23)
- MINDY2 (MINDY lysine 48 deubiquitinase 2)
